Organism: Homo sapiens
Source: Harmonizome dataset Tahoe Therapeutics Tahoe 100M Perturbation Atlas
Set type: drug perturbation
Association: gene-drug perturbation associations by differential expression of gene following drug perturbation
Measurement: gene expression by RNA-seq

Increased expression (100):
NDRG1, ZMYND8, ATP2C2, FNDC3B, ZKSCAN1, SYNE2, GBE1, EZR, GRK3, ARRDC3, TRIO, VEGFA, TSC22D1, BHLHE40, PTMA, SCD, APOL1, PARP4, PCK1, TMPRSS4, HLA-B, SLC22A23, H1-0, AHNAK, MGAT5,
B2M, PLAUR, JUN, FOS, EGLN3, P4HA1, NAMPT, TXNIP, SDC4, KLF6, TM4SF1, DST, GOLGA4, PLOD2, SLK, ADM, PACSIN2, ATXN1, XAF1, ITGA6, ZNF292, MT2A, PPP1R15A, TPT1, OGA,
KIF16B, MT1X, CSTB, ERBIN, RNF149, ALPK1, HLA-A, MLPH, GNPDA1, FAM13A, FN1, DSCAML1, MYH9, NPSR1, SQSTM1, NEDD9, ESYT2, SPATA13, HLA-E, STYXL2, ARHGAP26, MACC1, VIM, CMIP, APP,
RAPGEF1, ABHD17C, IGFBP3, SEMA4B, SERF2, STS, ZNF395, NT5C3A, PADI1, ATP1B1, DDIT4, BACE2, MXI1, DYNC2I1, YBX3, PCSK6, PTPRF, MBOAT2, JMJD1C, ETS2, AKAP12, FNIP1, MUC20, MTUS1, RPL37A

Decreased expression (100):
- PDIA3 (protein disulfide isomerase family A member 3)
- HSP90B1 (heat shock protein 90 beta family member 1)
- INTS6 (integrator complex subunit 6)
- HSPA5 (heat shock protein family A (Hsp70) member 5)
- MAP7 (microtubule associated protein 7)
- LCN2 (lipocalin 2)
- EPSTI1 (epithelial stromal interaction 1)
- DNAJC3 (DnaJ heat shock protein family (Hsp40) member C3)
- CHST11 (carbohydrate sulfotransferase 11)
- PKM (pyruvate kinase M1/2)
- RNF43 (ring finger protein 43)
- GCLC (glutamate-cysteine ligase catalytic subunit)
- PERP (p53 apoptosis effector related to PMP22)
- LRCH1 (leucine rich repeats and calponin homology domain containing 1)
- NRIP1 (nuclear receptor interacting protein 1)
- AHI1 (Abelson helper integration site 1)
- FNDC3A (fibronectin type III domain containing 3A)
- EPHB2 (EPH receptor B2)
- C6orf132 (chromosome 6 open reading frame 132)
- IFNGR1 (interferon gamma receptor 1)
- ZSWIM6 (zinc finger SWIM-type containing 6)
- BTBD9 (BTB domain containing 9)
- DNAJC15 (DnaJ heat shock protein family (Hsp40) member C15)
- SP100 (SP100 nuclear body protein)
- SLC12A2 (solute carrier family 12 member 2)
- RUNX1 (RUNX family transcription factor 1)
- B4GALT5 (beta-1,4-galactosyltransferase 5)
- ZMYM2 (zinc finger MYM-type containing 2)
- STAT1 (signal transducer and activator of transcription 1)
- PLSCR2 (phospholipid scramblase 2)
- NFAT5 (nuclear factor of activated T cells 5)
- TM9SF2 (transmembrane 9 superfamily member 2)
- LOC112694756 (uncharaterized LOC112694756)
- MAP3K5 (mitogen-activated protein kinase kinase kinase 5)
- CTNNA1 (catenin alpha 1)
- PTBP3 (polypyrimidine tract binding protein 3)
- NF1 (neurofibromin 1)
- GAPDH (glyceraldehyde-3-phosphate dehydrogenase)
- PIBF1 (progesterone immunomodulatory binding factor 1)
- ASH1L (ASH1 like histone lysine methyltransferase)
- FOXP1 (forkhead box P1)
- P4HB (prolyl 4-hydroxylase subunit beta)
- FAT1 (FAT atypical cadherin 1)
- FAF1 (Fas associated factor 1)
- ADAR (adenosine deaminase RNA specific)
- MBNL1 (muscleblind like splicing regulator 1)
- SNTB1 (syntrophin beta 1)
- TRERF1 (transcriptional regulating factor 1)
- HCN1 (hyperpolarization activated cyclic nucleotide gated potassium channel 1)
- NUFIP2 (nuclear FMR1 interacting protein 2)
- POTEF (POTE ankyrin domain family member F)
- TTC3 (tetratricopeptide repeat domain 3)
- HBS1L (HBS1 like translational GTPase)
- HNRNPC (heterogeneous nuclear ribonucleoprotein C)
- UGGT2 (UDP-glucose glycoprotein glucosyltransferase 2)
- ANKHD1 (ankyrin repeat and KH domain containing 1)
- RFC3 (replication factor C subunit 3)
- HDAC4 (histone deacetylase 4)
- MAN1A1 (mannosidase alpha class 1A member 1)
- TBL1XR1 (TBL1X/Y related 1)
- ZDHHC20 (zDHHC palmitoyltransferase 20)
- LYZ (lysozyme)
- UBR2 (ubiquitin protein ligase E3 component n-recognin 2)
- IL20RA (interleukin 20 receptor subunit alpha)
- SERINC5 (serine incorporator 5)
- YAP1 (Yes1 associated transcriptional regulator)
- CSNK1A1 (casein kinase 1 alpha 1)
- MYCBP2 (MYC binding protein 2)
- VWA8 (von Willebrand factor A domain containing 8)
- HM13 (histocompatibility minor 13)
- PLCB1 (phospholipase C beta 1)
- HSPH1 (heat shock protein family H (Hsp110) member 1)
- MEIS2 (Meis homeobox 2)
- EIF2AK2 (eukaryotic translation initiation factor 2 alpha kinase 2)
- RPLP1 (ribosomal protein lateral stalk subunit P1)
- EGR1 (early growth response 1)
- EFNB2 (ephrin B2)
- ACTG1 (actin gamma 1)
- RB1 (RB transcriptional corepressor 1)
- SETX (senataxin)
- COG6 (component of oligomeric golgi complex 6)
- DIAPH3 (diaphanous related formin 3)
- VMP1 (vacuole membrane protein 1)
- DIAPH1 (diaphanous related formin 1)
- USP3 (ubiquitin specific peptidase 3)
- ZNF207 (zinc finger protein 207)
- BRD4 (bromodomain containing 4)
- EIF4A2 (eukaryotic translation initiation factor 4A2)
- MRPS10 (mitochondrial ribosomal protein S10)
- LRBA (LPS responsive beige-like anchor protein)
- RAB7A (RAB7A, member RAS oncogene family)
- RABGAP1L (RAB GTPase activating protein 1 like)
- SEL1L (SEL1L adaptor subunit of SYVN1 ubiquitin ligase)
- SENP5 (SUMO specific peptidase 5)
- METTL15 (methyltransferase 15, mitochondrial 12S rRNA N4-cytidine)
- ZNFX1 (zinc finger NFX1-type containing 1)
- ARIH1 (ariadne RBR E3 ubiquitin protein ligase 1)
- GFPT1 (glutamine--fructose-6-phosphate transaminase 1)
- SGK1 (serum/glucocorticoid regulated kinase 1)
- STAU1 (staufen double-stranded RNA binding protein 1)

Gene list: Daidzin_COLO 205
Daidzin perturbation in COLO 205 cell line (Tahoe Therapeutics)
